# LJP005 MCF7 3H-roscovitine-3.33

Organism: Homo sapiens
Source: Enrichr library LINCS L1000 Chem Pert
Set type: genes differentially expressed after treatment with a drug or compound
Resource: https://clue.io/

Up-regulated or higher (54):
ABCC5, ADGRG6, AEBP1, BPHL, BST2, CCL5, CEBPZ, CNPY2, COL11A1, COL9A2, CRYBG1, DCN, EML3, FBP1, FOSB, GAA, GAL, GAS1, GDF15, GPM6B, H1-10, HLA-DQB1, HPGD, IGFBP2, IGHM,
KYNU, MAP7, MBOAT7, MGP, NNMT, NPTX2, NR2F6, PAN2, PECAM1, PLAT, PROM1, RCAN1, SDF4, SERPINA3, SERPINB4, SERPINB6, SFRP1, SHC1, SNCA, SOWAHC, SPINK1, SPON1, TCF4, TCIM, TUBB2A,
TUBB2B, TUSC3, UQCRH, XPO7

Down-regulated or lower (45):
- SERPINA1 (serpin family A member 1)
- MMP9 (matrix metallopeptidase 9)
- G0S2 (G0/G1 switch 2)
- SCGB2A1 (secretoglobin family 2A member 1)
- ADM (adrenomedullin)
- CTSZ (cathepsin Z)
- KDM3A (lysine demethylase 3A)
- MPO (myeloperoxidase)
- CLC (Charcot-Leyden crystal galectin)
- CRYAB (crystallin alpha B)
- SOX9 (SRY-box transcription factor 9)
- PDE8B (phosphodiesterase 8B)
- TCEAL9 (transcription elongation factor A like 9)
- HES1 (hes family bHLH transcription factor 1)
- SPP1 (secreted phosphoprotein 1)
- REEP1 (receptor accessory protein 1)
- STAT3 (signal transducer and activator of transcription 3)
- PRKCA (protein kinase C alpha)
- FCER1G (Fc epsilon receptor Ig)
- TYROBP (transmembrane immune signaling adaptor TYROBP)
- SGK1 (serum/glucocorticoid regulated kinase 1)
- ELANE (elastase, neutrophil expressed)
- ZBTB38 (zinc finger and BTB domain containing 38)
- ADRB2 (adrenoceptor beta 2)
- PCP4 (Purkinje cell protein 4)
- DKK1 (dickkopf Wnt signaling pathway inhibitor 1)
- ID4 (inhibitor of DNA binding 4)
- AZU1 (azurocidin 1)
- RNASE2 (ribonuclease A family member 2)
- RIN2 (Ras and Rab interactor 2)
- S100P (S100 calcium binding protein P)
- MNDA (myeloid cell nuclear differentiation antigen)
- ALCAM (activated leukocyte cell adhesion molecule)
- LBH (LBH regulator of Wnt signaling pathway)
- PSMD10 (proteasome 26S subunit, non-ATPase 10)
- PLAUR (plasminogen activator, urokinase receptor)
- CTSG (cathepsin G)
- CAMK2N1 (calcium/calmodulin dependent protein kinase II inhibitor 1)
- ATP9A (ATPase phospholipid transporting 9A)
- GSDME (gasdermin E)
- SYBU (syntabulin)
- MARCKS (myristoylated alanine rich protein kinase C substrate)
- EDN1 (endothelin 1)
- MAFB (MAF bZIP transcription factor B)
- EPAS1 (endothelial PAS domain protein 1)
